Gene set: Ouabain (Octahydrate)_hTERT-HPNE
Species: Homo sapiens
Database: Harmonizome dataset Tahoe Therapeutics Tahoe 100M Perturbation Atlas
Description: Ouabain (Octahydrate) perturbation in hTERT-HPNE cell line (Tahoe Therapeutics)
Set type: drug perturbation
Association: gene-drug perturbation associations by differential expression of gene following drug perturbation
Measurement: gene expression by RNA-seq

Increased expression (100):
- VIM (vimentin)
- GAPDH (glyceraldehyde-3-phosphate dehydrogenase)
- STC1 (stanniocalcin 1)
- TM4SF1 (transmembrane 4 L six family member 1)
- SPAG9 (sperm associated antigen 9)
- ADM (adrenomedullin)
- ELL2 (elongation factor for RNA polymerase II 2)
- B2M (beta-2-microglobulin)
- GOLGA4 (golgin A4)
- PABPC1 (poly(A) binding protein cytoplasmic 1)
- HSPA5 (heat shock protein family A (Hsp70) member 5)
- FTL (ferritin light chain)
- FAM13A (family with sequence similarity 13 member A)
- HSP90B1 (heat shock protein 90 beta family member 1)
- SLC2A3 (solute carrier family 2 member 3)
- HSP90AB1 (heat shock protein 90 alpha family class B member 1)
- NAMPT (nicotinamide phosphoribosyltransferase)
- CD44 (CD44 molecule (IN blood group))
- EIF1 (eukaryotic translation initiation factor 1)
- SPARC (secreted protein acidic and cysteine rich)
- ARHGAP21 (Rho GTPase activating protein 21)
- ATP2B1 (ATPase plasma membrane Ca2+ transporting 1)
- CHD1 (chromodomain helicase DNA binding protein 1)
- PTMA (prothymosin alpha)
- EEF2 (eukaryotic translation elongation factor 2)
- MT2A (metallothionein 2A)
- YBX3 (Y-box binding protein 3)
- ITGB1 (integrin subunit beta 1)
- CALU (calumenin)
- SOD2 (superoxide dismutase 2)
- ANKRD28 (ankyrin repeat domain 28)
- NUP58 (nucleoporin 58)
- RBPJ (recombination signal binding protein for immunoglobulin kappa J region)
- ERO1A (endoplasmic reticulum oxidoreductase 1 alpha)
- LCORL (ligand dependent nuclear receptor corepressor like)
- FN1 (fibronectin 1)
- NDRG1 (N-myc downstream regulated 1)
- USP3 (ubiquitin specific peptidase 3)
- DDIT4 (DNA damage inducible transcript 4)
- ATP1B3 (ATPase Na+/K+ transporting subunit beta 3)
- COPA (coat protein complex I subunit alpha)
- SETD5 (SET domain containing 5)
- ANXA2 (annexin A2)
- TOP2A (DNA topoisomerase II alpha)
- NPM1 (nucleophosmin 1)
- RNF145 (ring finger protein 145)
- WDR45B (WD repeat domain 45B)
- KDM3A (lysine demethylase 3A)
- WAC (WW domain containing adaptor with coiled-coil)
- HIF1A (hypoxia inducible factor 1 subunit alpha)
- RASA2 (RAS p21 protein activator 2)
- CRY1 (cryptochrome circadian regulator 1)
- ADAM9 (ADAM metallopeptidase domain 9)
- QKI (QKI, KH domain containing RNA binding)
- TAF1D (TATA-box binding protein associated factor, RNA polymerase I subunit D)
- CLINT1 (clathrin interactor 1)
- LMNA (lamin A/C)
- HILPDA (hypoxia inducible lipid droplet associated)
- LDHA (lactate dehydrogenase A)
- RND3 (Rho family GTPase 3)
- NFKBIA (NFKB inhibitor alpha)
- MAP3K2 (mitogen-activated protein kinase kinase kinase 2)
- IER3 (immediate early response 3)
- DUSP10 (dual specificity phosphatase 10)
- HELZ (helicase with zinc finger)
- KMT2E (lysine methyltransferase 2E (inactive))
- MORF4L2 (mortality factor 4 like 2)
- ZEB2 (zinc finger E-box binding homeobox 2)
- RLF (RLF zinc finger)
- BRD2 (bromodomain containing 2)
- TFG (trafficking from ER to golgi regulator)
- SUCO (SUN domain containing ossification factor)
- PDIA3 (protein disulfide isomerase family A member 3)
- ELP2 (elongator acetyltransferase complex subunit 2)
- ALCAM (activated leukocyte cell adhesion molecule)
- CDC27 (cell division cycle 27)
- HLA-B (major histocompatibility complex, class I, B)
- SRP54 (signal recognition particle 54)
- NBAS (NBAS subunit of NRZ tethering complex)
- PIK3C2A (phosphatidylinositol-4-phosphate 3-kinase catalytic subunit type 2 alpha)
- UBC (ubiquitin C)
- NFKB1 (nuclear factor kappa B subunit 1)
- FNDC3A (fibronectin type III domain containing 3A)
- ARL6IP1 (ARL6 interacting reticulophagy regulator 1)
- PKM (pyruvate kinase M1/2)
- CNOT2 (CCR4-NOT transcription complex subunit 2)
- AHR (aryl hydrocarbon receptor)
- ARID4B (AT-rich interaction domain 4B)
- WTAP (WT1 associated protein)
- ACBD3 (acyl-CoA binding domain containing 3)
- RPS6 (ribosomal protein S6)
- NOP58 (NOP58 ribonucleoprotein)
- NFKBIZ (NFKB inhibitor zeta)
- CCNL1 (cyclin L1)
- DSCAM (DS cell adhesion molecule)
- KIF5B (kinesin family member 5B)
- CREB3L2 (cAMP responsive element binding protein 3 like 2)
- NR4A2 (nuclear receptor subfamily 4 group A member 2)
- P4HA1 (prolyl 4-hydroxylase subunit alpha 1)
- CSDE1 (cold shock domain containing E1)

Decreased expression (100):
- COL6A3 (collagen type VI alpha 3 chain)
- NALF1 (NALCN channel auxiliary factor 1)
- PRKG1 (protein kinase cGMP-dependent 1)
- HMGA2 (high mobility group AT-hook 2)
- ADGRB3 (adhesion G protein-coupled receptor B3)
- PAPPA (pappalysin 1)
- AKAP12 (A-kinase anchoring protein 12)
- ADAMTS12 (ADAM metallopeptidase with thrombospondin type 1 motif 12)
- COL1A1 (collagen type I alpha 1 chain)
- COL6A2 (collagen type VI alpha 2 chain)
- NAV1 (neuron navigator 1)
- ADAMTS6 (ADAM metallopeptidase with thrombospondin type 1 motif 6)
- OXR1 (oxidation resistance 1)
- SERPINE1 (serpin family E member 1)
- ASPH (aspartate beta-hydroxylase)
- GLIS3 (GLIS family zinc finger 3)
- PDE3A (phosphodiesterase 3A)
- CXCL8 (C-X-C motif chemokine ligand 8)
- AHNAK (AHNAK nucleoprotein)
- COL1A2 (collagen type I alpha 2 chain)
- FRMD4A (FERM domain containing 4A)
- ABI3BP (ABI family member 3 binding protein)
- MYO10 (myosin X)
- ROBO2 (roundabout guidance receptor 2)
- RAI14 (retinoic acid induced 14)
- KCNMA1 (potassium calcium-activated channel subfamily M alpha 1)
- CDH13 (cadherin 13)
- EGFR (epidermal growth factor receptor)
- COL6A1 (collagen type VI alpha 1 chain)
- VCL (vinculin)
- KIAA1549L (KIAA1549 like)
- UACA (uveal autoantigen with coiled-coil domains and ankyrin repeats)
- DIAPH2 (diaphanous related formin 2)
- MAGI2 (membrane associated guanylate kinase, WW and PDZ domain containing 2)
- LPP (LIM domain containing preferred translocation partner in lipoma)
- TGFBI (transforming growth factor beta induced)
- MAML2 (mastermind like transcriptional coactivator 2)
- RAD51B (RAD51 paralog B)
- SLC8A1 (solute carrier family 8 member A1)
- SEMA5A (semaphorin 5A)
- DCBLD2 (discoidin, CUB and LCCL domain containing 2)
- EFCAB13 (EF-hand calcium binding domain 13)
- PITPNC1 (phosphatidylinositol transfer protein cytoplasmic 1)
- COL5A1 (collagen type V alpha 1 chain)
- MED13L (mediator complex subunit 13L)
- EXT1 (exostosin glycosyltransferase 1)
- HERC4 (HECT and RLD domain containing E3 ubiquitin protein ligase 4)
- RBMS3 (RNA binding motif single stranded interacting protein 3)
- CALD1 (caldesmon 1)
- IMMP2L (inner mitochondrial membrane peptidase subunit 2)
- MACF1 (microtubule actin crosslinking factor 1)
- ITPR1 (inositol 1,4,5-trisphosphate receptor type 1)
- VCAN (versican)
- PRELID2 (PRELI domain containing 2)
- SIPA1L3 (signal induced proliferation associated 1 like 3)
- TRIO (trio Rho guanine nucleotide exchange factor)
- AGAP1 (ArfGAP with GTPase domain, ankyrin repeat and PH domain 1)
- HDAC9 (histone deacetylase 9)
- ATXN1 (ataxin 1)
- SASH1 (SAM and SH3 domain containing 1)
- MICAL2 (microtubule associated monooxygenase, calponin and LIM domain containing 2)
- CUX1 (cut like homeobox 1)
- SORBS2 (sorbin and SH3 domain containing 2)
- ZBTB20 (zinc finger and BTB domain containing 20)
- SAMD4A (sterile alpha motif domain containing 4A)
- MAP4K4 (mitogen-activated protein kinase kinase kinase kinase 4)
- PRRX1 (paired related homeobox 1)
- PRSS23 (serine protease 23)
- PDLIM5 (PDZ and LIM domain 5)
- CCDC102B (coiled-coil domain containing 102B)
- NCKAP5 (NCK associated protein 5)
- FBN1 (fibrillin 1)
- DDR2 (discoidin domain receptor tyrosine kinase 2)
- CDK6 (cyclin dependent kinase 6)
- GREM1 (gremlin 1, DAN family BMP antagonist)
- SAMD3 (sterile alpha motif domain containing 3)
- ABCA1 (ATP binding cassette subfamily A member 1)
- SUPT3H (SPT3 homolog, SAGA and STAGA complex component)
- ARHGAP22 (Rho GTPase activating protein 22)
- SLC16A3 (solute carrier family 16 member 3)
- EXOC4 (exocyst complex component 4)
- NREP (neuronal regeneration related protein)
- SMYD3 (SET and MYND domain containing 3)
- INTS6 (integrator complex subunit 6)
- CAMK2D (calcium/calmodulin dependent protein kinase II delta)
- EMP1 (epithelial membrane protein 1)
- UBE2E2 (ubiquitin conjugating enzyme E2 E2)
- BRIP1 (BRCA1 interacting DNA helicase 1)
- TANC2 (tetratricopeptide repeat, ankyrin repeat and coiled-coil containing 2)
- DGKI (diacylglycerol kinase iota)
- IGF2BP2 (insulin like growth factor 2 mRNA binding protein 2)
- PRR16 (proline rich 16)
- TTC23L (tetratricopeptide repeat domain 23 like)
- MBD5 (methyl-CpG binding domain protein 5)
- TEAD1 (TEA domain transcription factor 1)
- ANO6 (anoctamin 6)
- SBF2 (SET binding factor 2)
- LYST (lysosomal trafficking regulator)
- RASAL2 (RAS protein activator like 2)
- IPO9 (importin 9)
